BE-76-XL76_0.1uM
Homo sapiens, Harmonizome dataset NIBR DRUG-seq U2OS MoA Box Gene Expression Profiles

Dose=0.1uM, (1-Carbamoyl-3-{[(1R,3S,5R)-3-(3-chloro-2-fluoro-benzylcarbamoyl)-2-aza-bicyclo[3.1.0]hexane-2-carbonyl]-amino}-1H-indol-5-yloxy)-acetic acid, Complement Factor D (CFD) Inhibitor targeting CFD (Novartis, 68284110)

Link: https://pubchem.ncbi.nlm.nih.gov/compound/68284110
Set type: drug perturbation
Association: gene-drug perturbation associations by differential expression of gene following drug perturbation
Measurement: gene expression by RNA-seq

Increased expression (1):
- LSM7 (LSM7 homolog, U6 small nuclear RNA and mRNA degradation associated)

Decreased expression (1):
- CADM4 (cell adhesion molecule 4)
